Gene set: CPC006 HEPG2 6H-parthenolide-20.0
Species: Homo sapiens
Database: Enrichr library LINCS L1000 Chem Pert
Set type: genes differentially expressed after treatment with a drug or compound
Resource: https://clue.io/

Up-regulated or higher (70):
- AKAP8L (A-kinase anchoring protein 8 like)
- OXSR1 (oxidative stress responsive kinase 1)
- CCR3 (C-C motif chemokine receptor 3)
- TWF2 (twinfilin actin binding protein 2)
- PHGDH (phosphoglycerate dehydrogenase)
- STX1A (syntaxin 1A)
- APEH (acylaminoacyl-peptide hydrolase)
- FNBP1 (formin binding protein 1)
- TMEM97 (transmembrane protein 97)
- MELK (maternal embryonic leucine zipper kinase)
- HSP90B1 (heat shock protein 90 beta family member 1)
- ADH5 (alcohol dehydrogenase 5 (class III), chi polypeptide)
- APBA1 (amyloid beta precursor protein binding family A member 1)
- PTPRF (protein tyrosine phosphatase receptor type F)
- PLCB3 (phospholipase C beta 3)
- ADRA2A (adrenoceptor alpha 2A)
- C11orf71 (chromosome 11 open reading frame 71)
- CYP46A1 (cytochrome P450 family 46 subfamily A member 1)
- CCL25 (C-C motif chemokine ligand 25)
- ACO2 (aconitase 2)
- C5 (complement C5)
- EIF1AX (eukaryotic translation initiation factor 1A X-linked)
- AKAP9 (A-kinase anchoring protein 9)
- KLHL21 (kelch like family member 21)
- CEP104 (centrosomal protein 104)
- AMDHD2 (amidohydrolase domain containing 2)
- GHITM (growth hormone inducible transmembrane protein)
- TLCD3A (TLC domain containing 3A)
- GNA15 (G protein subunit alpha 15)
- ABR (ABR activator of RhoGEF and GTPase)
- GPR65 (G protein-coupled receptor 65)
- AMPH (amphiphysin)
- NPHP4 (nephrocystin 4)
- CTF1 (cardiotrophin 1)
- ASAH1 (N-acylsphingosine amidohydrolase 1)
- CUL4B (cullin 4B)
- ZNF586 (zinc finger protein 586)
- AASS (aminoadipate-semialdehyde synthase)
- HSPH1 (heat shock protein family H (Hsp110) member 1)
- CYLD (CYLD lysine 63 deubiquitinase)
- BSPRY (B-box and SPRY domain containing)
- BMP7 (bone morphogenetic protein 7)
- ESR1 (estrogen receptor 1)
- DHPS (deoxyhypusine synthase)
- TJAP1 (tight junction associated protein 1)
- CCDC59 (coiled-coil domain containing 59)
- MRPS2 (mitochondrial ribosomal protein S2)
- ZWINT (ZW10 interacting kinetochore protein)
- JPT2 (Jupiter microtubule associated homolog 2)
- GNPDA1 (glucosamine-6-phosphate deaminase 1)
- ELAC2 (elaC ribonuclease Z 2)
- PRKAR1B (protein kinase cAMP-dependent type I regulatory subunit beta)
- DPYSL3 (dihydropyrimidinase like 3)
- NPRL3 (NPR3 like, GATOR1 complex subunit)
- LAP3 (leucine aminopeptidase 3)
- FBXL12 (F-box and leucine rich repeat protein 12)
- FN1 (fibronectin 1)
- AP3S2 (adaptor related protein complex 3 subunit sigma 2)
- ERAP1 (endoplasmic reticulum aminopeptidase 1)
- DICER1 (dicer 1, ribonuclease III)
- PRCP (prolylcarboxypeptidase)
- ERG (ETS transcription factor ERG)
- CDKN2A (cyclin dependent kinase inhibitor 2A)
- CTRL (chymotrypsin like)
- IGHM (immunoglobulin heavy constant mu)
- ANKRD10 (ankyrin repeat domain 10)
- ANKRD36BP2 (ankyrin repeat domain 36B pseudogene 2)
- PTK2B (protein tyrosine kinase 2 beta)
- YJU2 (YJU2 splicing factor homolog)
- SOS2 (SOS Ras/Rho guanine nucleotide exchange factor 2)

Down-regulated or lower (52):
- ATP5PO (ATP synthase peripheral stalk subunit OSCP)
- CABIN1 (calcineurin binding protein 1)
- TCF21 (transcription factor 21)
- ATP9A (ATPase phospholipid transporting 9A)
- CDC27 (cell division cycle 27)
- CLUL1 (clusterin like 1)
- IL27RA (interleukin 27 receptor subunit alpha)
- HLA-DRA (major histocompatibility complex, class II, DR alpha)
- AZGP1 (alpha-2-glycoprotein 1, zinc-binding)
- AP1M2 (adaptor related protein complex 1 subunit mu 2)
- CLDN7 (claudin 7)
- CLK4 (CDC like kinase 4)
- GAPDH (glyceraldehyde-3-phosphate dehydrogenase)
- CAPN3 (calpain 3)
- ADAM28 (ADAM metallopeptidase domain 28)
- SKP1 (S-phase kinase associated protein 1)
- ELK4 (ETS transcription factor ELK4)
- DDX31 (DEAD-box helicase 31)
- IDUA (alpha-L-iduronidase)
- ENPP1 (ectonucleotide pyrophosphatase/phosphodiesterase 1)
- COPS7B (COP9 signalosome subunit 7B)
- IGSF3 (immunoglobulin superfamily member 3)
- CAPN9 (calpain 9)
- APMAP (adipocyte plasma membrane associated protein)
- CIB2 (calcium and integrin binding family member 2)
- OXA1L (OXA1L mitochondrial inner membrane insertase)
- COPS8 (COP9 signalosome subunit 8)
- NGRN (neugrin, neurite outgrowth associated)
- DNPH1 (2'-deoxynucleoside 5'-phosphate N-hydrolase 1)
- IFT74 (intraflagellar transport 74)
- PPID (peptidylprolyl isomerase D)
- CDC14B (cell division cycle 14B)
- CTDP1 (CTD phosphatase 1)
- COX7C (cytochrome c oxidase subunit 7C)
- BCKDHB (branched chain keto acid dehydrogenase E1 subunit beta)
- DDB1 (damage specific DNA binding protein 1)
- SPAG7 (sperm associated antigen 7)
- DSP (desmoplakin)
- KNOP1 (lysine rich nucleolar protein 1)
- HNRNPH2 (heterogeneous nuclear ribonucleoprotein H2)
- PDLIM1 (PDZ and LIM domain 1)
- GUSBP11 (GUSB pseudogene 11)
- TMEM230 (transmembrane protein 230)
- GAP43 (growth associated protein 43)
- ANAPC5 (anaphase promoting complex subunit 5)
- CCDC81 (coiled-coil domain containing 81)
- TNFRSF21 (TNF receptor superfamily member 21)
- MBNL1 (muscleblind like splicing regulator 1)
- WDR83OS (WD repeat domain 83 opposite strand)
- APOA1 (apolipoprotein A1)
- CRCT1 (cysteine rich C-terminal 1)
- NUBP2 (NUBP iron-sulfur cluster assembly factor 2, cytosolic)
